# thioridazine-4454

Organism: Homo sapiens
Source: Harmonizome dataset CMAP Signatures of Differentially Expressed Genes for Small Molecules
Set type: small molecule perturbation
Association: gene-small molecule associations by differential expression of gene following small molecule perturbation
Measurement: gene expression by microarray

Increased expression (100):
ABL2, ADAMTS1, AMIGO2, ARC, ASNS, ATF3, ATP10B, BIK, BMP2, BRINP2, C1orf116, C1orf54, CBLB, CBS, CD55, CDH15, CDKN1A, CDKN2B, CEBPB, CHAC1, CLDN1, CPEB3, CTH, CXCL2, CXCL3,
CXCL8, DDIT3, DDIT4, DEPP1, DHRS9, DNAJB9, DNAJC3, DUSP1, DUSP5, EGR1, ETS1, FERMT2, FOS, FST, GADD45B, GK, GPRC5A, HDAC9, HERPUD1, HMOX1, HSPA6, IFIT2, IL11, IL24, IL33R,
IL6, IL6ST, INHBA, INSIG1, ISG20, JUN, JUND, KCNAB1, KCNJ2, KCNK1, KDM7A, KLHL24, KRT16, KRT17, KRT34, LARP6, LIPE, MAGEA5P, MEF2D, MMP10, MMP13, NEAT1, NR4A2, NUPR1, OASL,
PALM, PDE10A, PPP1R15A, PTGS2, PTPRH, PTPRR, RELB, RGS4, RND1, RRAD, S100P, SAMD4A, SAT1, SERPINB2, SLC4A7, SQSTM1, STC2, STK17B, SYT1, TGFB2, TNFAIP3, TNFSF15, TRIB3, WIPI1, ZNF165

Decreased expression (98):
GAREM1, NDP, PRKG2, TRIM9, CCP110, CCNE2, MXRA8, SP1, CNIH3, ORC1, TRAPPC14, NOL12, C14orf93, ARPIN, IRF2BP1, ATP10D, LRRC61, CDC7, BTBD8, LMNB1, SLC4A8, DDN, XRCC3, SKP2, ZNF215,
RIBC2, HOXB13, A1CF, ZNF668, CPEB1, KIAA1549L, C1QTNF3, VGLL3, HIVEP3, GALK1, SLC5A5, TUBA3C, KLHL3, THRAP3, NPFFR1, DLEU2, PCOLCE, WNT16, NPY1R, ZNF273, GNA14, AAAS, BAHCC1, LONP2, EHD3,
SLITRK5, SLC46A3, B3GNT1, POLL, IDI2-AS1, LY6G5C, LYPLA2P1, ETV4, NCALD, TMEM120B, BNC1, TUBA4B, FKBP5, PACC1, LOC730101, GUCY1B1, PTPN6, POLA2, DTL, ADGRB2, SNRPN, MED24, TMEM121, EPN3, CSF1R,
ALDH3A1, UNG, EHHADH, MANSC1, PALMD, SNHG20, DRC9, PIK3R2, GIT1, GRPR, ZNF180, SYK, IRAK4, CLUHP3, LYL1, ZNF528, TFAP4, LRRC37A4P, CHAF1B, PMCH, GSTCD, COL9A3, UGT8
